# Cell-essential genes in CAL-33

Organism: Homo sapiens
Source: BioGRID ORCS
Library: Human CRISPR Library v.1.1 (CRISPRn, knockout, Cas9)
Format: Pool, negative selection
Genes scored: 17995
Analysis: BAGEL
Hit criterion: Score.1 (Bayes Factor) > 0.0
Study: Behan FM (2019), PMID 30971826

Genes with a Scaled Bayesian Factor (BF) greater than 0 were identified as fitness genes (hits) for this cell line in this CRISPR screen. The modified BAGEL analysis computed gene-level BFs by the sgRNAs by averaging them instead of summing them. A 5% FDR threshold was used.

Hits (1350):
PLGLB2 RPS28 FAM86B1 CLP1 RPS15A NDUFC2-KCTD14 SNU13 RPL12 PFDN6 SARS1 MAD2L1 NUP160 VCP MAGOH DARS1 UBL5 ERH SNRPA1 SBDS NCBP2 TOP2A PRPF19 MARS1 POLR2B PSMA2
SOD1 RPL37A H2BC3 LSM3 RPL15 RPL18A RPS3 SMU1 SF3B5 PRPF38A RPL10A ISCU RPL13 PHB2 H2BC7 WDR77 SNRPE SF3B3 SACM1L RPL31 RPL3 RGPD6 PSMA6 PKMYT1 NPIPA5
GTPBP4 DAD1 CDC27 BCL2L2-PABPN1 POLR2A NUTF2 POLR3B RPS15 BANF1 MED11 XRCC6 AURKB CCT3 PSMC6 WDR82 NARS1 RAN DTYMK SUPT16H SNRPD1 PCBP2 EIF2S3 RPSA TRAPPC3 ORC6
KIF11 PPWD1 VARS1 ATP6V1A PPIL2 DHDDS ARIH1 ATP2A2 ACTR6 GNL3 RPL23 THOC2 TICRR POLD1 DDX47 YARS1 RPS23 MED31 PPIA TRNT1 SPC24 USP14 GINS1 ABCE1 GPN1
NUBP1 ATP6V0C SNRPF SKIC8 PLK1 DTL RBM14 UPF2 NSF SDAD1 LSM5 SAP30BP RPS19 TONSL KIF23 POLR1F KIN MCM6 CENPN GINS2 RPL11 LSM2 ARL2 MAK16 DDB1
GSPT1 UBE2I POLR2C DYNC1I2 RPA1 TTC27 SRSF2 RPP14 PHB1 PCNA PAFAH1B1 KPNB1 HMGCS1 SNRPD3 PSMA1 VPS28 SF3B6 RPL21 ATP6V1B2 DBR1 FARSB CHMP2A CDK1 CDC7 QARS1
RPS18 NUF2 DKC1 RACGAP1 SRP19 RPAP2 ZNG1C BRF2 DUT RPL6 WDHD1 RPL8 YJU2 SF3A3 CSE1L SRSF3 RPA3 PPAN SPC25 PFDN2 SCD ANAPC1 U2AF1 CTCF LONP1
WDR33 DBF4 HNRNPL BCL2L1 MCM7 NIP7 RRM1 HNRNPK ESPL1 EIF2B5 ANAPC10 NUDT21 PSMA4 NAA38 EIF3I RANGAP1 BUD23 NAE1 TSLIG1 RPL30 SRP54 SART3 RHEB LCE1A UBA1
RPS11 PPP1R7 SF3A1 INTS11 SEC61G EFTUD2 CCT8 RPL27A RBM17 SSU72 COPB2 INTS9 RPS14 RRN3 NIFK RPL7A RPS13 CARS1 RARS1 RPL36 PRELID3B HAUS1 RPS7 PSMC3 XAB2
GPN2 RPL14 COPA SLC25A3 PCBP1 DHFR KAT8 RPS27A RACK1 SMG6 EEF2 POLR2F PHGR1 SAE1 USP5 ECD ALG1 RBMX PPP1CB PIK3CA TARS1 GINS4 HAUS3 CCT6A RPL32
RMP64 INTS4 RPL36A MYH9 TXNL4A VPS37A TSR2 RSL24D1 POLR3K MED6 SMC6 PSMA7 RPP30 LSM4 HNRNPC DNM2 PSMC4 EIF2B4 RPAP1 CHAF1B LTO1 ABCB7 USP39 TOMM22 PRPF8
CCT2 ACTL6A SRCAP RPL17 CENPK PPP1R11 ALG11 CDC23 UBA52 MTREX MCM2 RPS21 FIP1L1 PSMB2 CDC45 TUT1 TANGO6 THOC1 PRC1 NEDD1 MZT1 COPS5 ATP6V1C1 RPL10 UFC1
RAD51 SUPV3L1 WDR1 PFDN1 DENR CPSF3 PRKRIP1 TTK CHEK1 FBL TP53RK RPL13A POLR2L TOP1 RPL29 NOP58 SF1 NAPA URI1 NOL10 TOP3A SDE2 MTBP KARS1 RPL5
VPS25 RPL18 METTL16 TYMS PSMD14 AARS1 RTF2 BUD31 GTF2A2 PSMA5 TAF1B FBXO5 PCID2 ACTR10 RPS20 PPP2CA POLR3C LYRM4 COX19 ATP6V1E1 EIF4A3 CKAP5 H2AC14 RPL38 NRF1
RCC1 KRTAP5-10 PSMD11 SLU7 DYNLRB1 CENPA EPRS1 RPS12 DDX54 CDK7 ACTB PSMB3 ARL1 NEDD8 TRAPPC1 CINP SRP68 H2BC9 HCFC1 EIF2S1 RMI1 RBBP4 DDX56 GPN3 CHCHD4
GTF2F2 PAK1IP1 SNUPN ILF2 DHX37 RBBP5 EIF1 PSMA3 LSM7 KCMF1 POLR2E CDK9 RSL1D1 HTATSF1 UTP4 RRP1 RNF113A BCAS2 RPF2 PUF60 RPL7 CENPM SKP1 MAT2A GTF2B
H3-4 POLR1B CIAO3 CDC5L SNRPD2 ALDOA POLR3F PRPF4 VBP1 IMP3 FCF1 SPDL1 RPS8 RFC3 RFC5 ATP6V1D COPB1 RRM2 RPL4 ALG13 U2SURP SS18L2 SCFD1 CAPZB CNOT9
AQR PSMG4 NHP2 BUB3 SNRNP35 SNRPG HNRNPM GTF2E1 RPL23A TRAPPC8 CTDP1 PMF1 CHMP4B AHCTF1 NPLOC4 COPZ1 IGBP1 POTEI NOC2L GLMN NUP93 SYMPK ATP6V0D1 ARPC3 LARS1
RIOK1 SF3B4 KRTAP5-7 MEPCE NMD3 SETD1A POLR2G RPS5 BET1 SMC1A COPS6 LAGE3 CDC123 EEF1A1 ELL GARS1 SSRP1 DCTN5 RTEL1 PTPN11 COPS4 SBNO1 WDR75 ZBTB35 CPSF2
RPL7L1 NSL1 UBE2M NOP16 PFN1 PRMT1 RNMT MFAP1 PWP2 TRMT112 POLR2H DHX9 TBCA NAA50 RMP24 UFD1 SKA1 DHX15 H2BC15 CHMP3 SRBD1 UBTF BNIP3 RNF20 TRAPPC11
SEC61A1 YAE1 VPS52 DDX20 SPOUT1 CDC37 TPR MRPS14 AAMP NXT1 IFNA21 PAM16 MED14 ALG1L1P TUBA1B TARDBP POMP DDX10 SNAPC2 RPL35A GUK1 H3C13 XRCC5 CCT7 NSMCE2
ICE2 RPP38 PREB INTS7 SMC4 H3C14 DDX49 CIAO1 OGT POLD2 KRTAP4-11 NVL EXOSC6 PPP2R2A ATP5MJ RRP9 DDX18 MED17 RAD51C ENY2 SNF8 LIN52 MRPL36 PPA1 SPCS2
STRAP RPL34 RUVBL2 DHX16 THG1L ARF4 RFT1 PRPF38B ATP6V1H RRP15 ISG20L2 TUBA1C SNW1 FEN1 SNRPB2 MCM5 RBBP8 RPS6 MDN1 PPIAL4G ATXN10 NDC80 PWP1 SUPT5H RAD17
HSPA8 GMPPB EEF1G PFDN5 TIPIN CCNK RAD21 EIF3D RPL27 EAF1 SNRNP200 DMAP1 ERVW-1 WDR70 POLE2 TINF2 ATP6V1F VIRMA TTC1 ARCN1 TPRKB INO80 EIF2B2 RPS16 PSMD1
TUBG1 ZRSR2 POLA2 GINS3 SF3B2 UBA5 WEE1 BIRC5 CDC16 CDC42 SSX2 PLA2G10 UBA2 RPLP1 PPP4C USP7 SUPT4H1 NCAPG DYNC1H1 PYROXD1 URB2 POLR1C CDC6 HARS1 H2AB1
TUBGCP4 TAF1A CDC73 PDPK1 SRP9 MED28 ELAC2 COPS8 INTS2 RBMX2 MRPL11 SNAP23 SLC9B1 KRR1 RAC1 POP5 INTS8 PCYT1A NOL9 TELO2 PGGT1B WARS1 WDR3 SNRNP25 RFC4
TOPBP1 PLK4 LSM6 POLR2I MBTPS1 EIF3C DDOST FARSA ANAPC4 RAB7A ZBTB17 CHMP6 NUP43 RBM22 DNAJC11 GTF3C2 TIMELESS LCE2A CDT1 YJU2B CAB39 MED10 MRPL34 SMC3 YEATS4
PRPF40A LARP7 ADAR ISY1 MRPL45 DDX59 TIMM44 TIMM9 SRSF1 IFNA4 QRSL1 RPAP3 DHFR2 CFAP298 LLPH EDF1 TXNL4B RUVBL1 POLA1 GEMIN5 PPP1R12A RNGTT AIFM1 NSMCE1 SNAPC3
SLC25A40 ELOC UTP11 CCDC38 POLR2K CYP3A43 SMC5 UBE2D3 RPL28 TTI2 PES1 ARPC4 PRELID1 EIF3F CENPI HSCB UTP6 EIF2B3 SF3A2 KRTAP5-11 NUP133 ORC3 CWC22 TCOF1 COPS2
ATR MRPS18C SEC13 CLSPN ANKLE2 COPE STX18 ATP5F1C IPO13 YRDC FSAF1 ERCC2 ZNF98 SASS6 XRN2 PPIL4 PSMD3 CDK11A TSG101 POLD3 ILF3 NDUFB3 RPLP0 LUC7L2 MRPL54
UBE2C NCAPH ZNG1A TIPARP NHLRC2 U2AF2 TAMM41 NOP53 UBE2L3 TBCB ZCCHC9 TMEM258 PDRG1 CCT5 KDM8 COX7C RABGGTA EIF5 CCNH ZNF486 PHAX PDCD11 UTP25 UBE2H BRF1
POP4 SNAPC4 CIAO2B MCTS1 DGCR8 ELOB DNAJB6 CDC20 RGPD1 NAA15 RPLP2 EXOSC7 IARS2 GNL2 TIMM13 RFC1 TFB2M FNTA PDCD7 UBA3 INTS10 EIF3B HJURP SLC35B1 SNRNP70
SURF6 SENP6 AFG2A YKT6 NLE1 DAP3 CAPRIN1 MTOR CRCP CCDC137 BOP1 WAC MRPS33 TUBGCP3 GRB2 TFIP11 RPL35 WDR43 MIX23 SEH1L MED7 MED20 HAUS7 UXT H2AC15
KPNA4 GTF2H2C POC1B-GALNT4 RPN1 CLNS1A CENPE USP37 729574 DDX52 THOC3 USP46 EIF6 OSGEP USP17L5 UBB UTP14A DSN1 NPAT NKAP BCCIP SNAPC1 EXOSC9 WDR12 EIF2S2 H3C8
ECT2 ISCA2 GPS1 PSMD13 SIN3A HAUS8 NAA10 ALG14 ERCC3 RPL26 MCM3 NOL12 HTRA2 PSME3 TRAPPC2 PSMB4 HEATR1 BUB1B RUMY4 PMPCA NOP10 PSMB1 HSPE1 RFC2 FKBP1A
NSA2 MCM4 TEX10 IMMT RAMAC MCL1 EIF5A MRPS5 CIAPIN1 CCDC12 LSM11 RBBP6 PSMC1 GRWD1 POLR2D DDX51 HAUS5 ASCC3 MRPL30 RBM39 MVK POP1 CHAF1A TXN DHPS
SF3B1 FNBP4 FLII WDR18 PHF5A UTP15 COX17 MMS22L LAS1L POP7 SNRNP27 MED21 SGO1 TIMM10 RPF1 RGS13 TFAM MRPL27 RPP40 HNRNPH3 DEFB103A LTV1 ELP2 CCNC ZNF705G
LCE2B ARMC7 CENPW SSX5 GTF3C3 CRKL RNPS1 UGT2B15 UBE2V1 UTP20 SMNDC1 MTRF1L ANAPC5 SUPT6H TRMT5 URM1 NELFCD SAMM50 SUGT1 PPP3CB MAD2L2 RIOK2 COG8 TUBB RPP21
KIF18A DNTTIP2 MYC ERVV-2 ATP5F1D RPL19 PGAM4 SRRT TAF1D TAF1 GTF2H1 EIF4E2 LUC7L3 EXOSC4 NSMCE3 TRRAP PEX13 EXOSC2 MRPL48 SLBP UGT1A5 DEFB104B ICE1 GRPEL1 GTF2A1
PAPOLA DEFB129 GMPS KNL1 LSG1 CHERP WDR36 COX7B MCM3AP BLM SPCS3 RRP12 ANAPC2 RPS4X ARPP19 CLPB STARD7 MPHOSPH10 MAP2K4 GABPA IQCB1 DCTN4 DCTN2 GABPB1 PRIM1
TOMM20 MATR3 EXOSC3 PNN KRTAP19-6 NDUFAF1 NUBP2 UQCRQ PISD ALYREF GTF3A HNRNPH1 FAM133A TCEAL9 LCE2C VPS16 KRTAP5-6 SMG5 CMPK1 IFNA5 DDX39B SFPQ ZC3H8 MBD3L3 KRTAP9-2
BYSL ACTR3 RRP7A H4C11 PSMB5 PRKAG2 BARD1 CSNK1A1 NPM1 RAE1 MRPL23 GGTLC2 MAGED4B RTTN CRIPT GTF3C5 INTS5 FAM32A ZWINT PPP2R1A FAM9B ATP6V1G1 GPKOW ALG5 CSTF1
HYPK SYF2 RABGGTB GOT2 COG3 HINFP NUP85 AURKA MRPL16 HSPA5 EFR3A CHMP5 RPS2 MED30 NUCKS1 ELP3 RINT1 GOSR2 NRBP1 THOC7 GNL3L CTAGE1 CPSF6 ZNF407 H3C15
PSMB6 PRPF39 LRRC28 TBCD CFAP47 DHX36 POLR1A TUBGCP2 UBC ALG8 ERCC6L CCDC174 HGS RCL1 PMPCB NCAPG2 CCDC148 CEP55 ATP5F1A GTF3C4 EWSR1 TTC19 GOLGA6A MRPS35 FDX2
TNPO3 NDUFB5 PCF11 BRIX1 ATP6AP1 KANSL3 SRSF11 VPS29 EIF3CL MRPS21 KRTAP9-4 NCKAP1 TAF1C CSTF3 POLR1H PSMB7 SRPRA ORC5 EFNB2 EIF3A RPRD1A AK6 DNAJC8 NCBP1 GMNN
WDR7 GTF2I PSMD4 BUB1 CRIP3 DCP2 HAUS2 TCEAL7 MCRS1 SMARCB1 RCOR1 HIKESHI CUL3 NOP14 FAM91A1 9142 UBAP1 VPS41 UBE2D2 HSPA13 UBE2NL SPINK14 MRE11 UCHL5 NFYC
CCDC59 CD9 MRPL10 CHP1 CACTIN KRTAP12-4 RBM25 RPA2 KANSL2 UTP23 UGT1A8 RANBP2 FCGR1BP PSG2 ZPR1 MRPL37 TUBB4B PPP1CA FERRY3 WDR5 NCOR1 PPP4R3A MAX UPF1 TUBGCP5
HDAC3 HMGN1 PTMS CCNA2 MED18 WDR73 NDUFV1 NDUFAB1 PRCC RNF103-CHMP3 MCPH1 GBF1 NDUFA11 SUDS3 INTS1 NAT10 RPS6KB1 TUBGCP6 MRPL57 MED27 CENPC DAP H2AJ RGPD2 STAMBP
NOL7 SHQ1 ELOF1 TPT1 BMS1 ZMYM1 EIF3M TEX19 NOC3L NARS2 ATP1A1 PSMD7 PKM SNRNP40 KISS1 SNX6 RPL22 ATP6AP2 DNAJC17 PNISR SELENOK DIS3L2 MLST8 NIT2 METTL14
ASH2L LCMT1 NME1-NME2 RNF24 RPL24 ZBTB41 TRIAP1 GOLGA6B PRAMEF10 ZCCHC7 BOLA3 AP2M1 PSMG3 ARGLU1 SPANXN3 H2AC16 LGALS7B MMS19 TMEM242 HYAL4 MED12 PGK1 CSRP2 MIS12 FBXW11
SRPRB KIF14 CMTR1 DPM1 PFDN4 POT1 FAAP20 CHMP7 COQ4 FAM133B MRPL41 GPX4 POM121C METTL15 TSR1 THOC5 SNRPC LAMTOR3 RSRC2 CKS2 PIGW NASP YTHDC1 KLF16 COPG1
EXOSC1 SHLD2 LARS2 OIP5 SLC25A25 TAF6 CKAP2L AP3S1 HEPN1 MRPS10 COX20 PELP1 RNASEK ACAP2 EIF1AD AATF MRPL43 PRPF6 NUP98 TRAPPC5 EEF1B2 COX5A ORC4 SLFN12L PTCD3
MYL12A GTF2H2 ZNHIT1 PNPT1 CDC26 MRPS18A YME1L1 ZNF501 H2BC13 ZYX ISCA1 TRIM49D1 ARHGAP11A TMA16 C19orf53 SKA2 KRTAP5-5 SPANXN2 MRPL21 COA7 RAD1 ODF2L ERVV-1 RRS1 METTL17
UFM1 UQCRB NANP PELO MRPS31 TOMM40 COCH C3orf62 DENND1C DR1 SARS2 IDI1 DHX8 ABCF1 DCTN3 MARCHF5 POLRMT MTPAP SAT2 CRLS1 LCE1F SPRTN INTS6 PABPN1 ACTR2

Cells: CAL-33 (Tongue Cancer Cell Line)
Setup: Timecourse, 14 Days
Phenotype: cell proliferation
